TC-N 22A
Homo sapiens, Harmonizome dataset DeepCoverMOA Drug Mechanisms of Action

Link: https://pubchem.ncbi.nlm.nih.gov/compound/46836562
Set type: drug perturbation
Association: gene-small molecule associations by differential expression of gene following small molecule perturbation
Measurement: protein expression by mass spectrometry

High expression (100):
MCL1 SBSN DNAH2 CLK1 PIP VGF AZGP1 TIGD1 HAS3 ALDH1L2 SLC2A4RG CLK4 MT2A TSC22D2 ZBED6 PRAG1 PAFAH1B2 COA4 ADGRF1 GAS6 ALDH1A3 PEX26 FOSL1 ZNF503 HPCAL1
BCAR3 STOML1 KLHDC8B OTUD5 RAET1G FAM89A TNFRSF1A CCDC88A KCTD17 TNFRSF6B ACD MAP2 USP37 CCDC85B NQO1 CCDC14 GRAMD2B ANKRD24 CCN3 H2AC18 ZNF286B MT1E TPGS1 MIEN1 EGR1
XBP1 NR2F2 RETSAT CCND3 SLC26A2 ZNF449 FRMD6 SAMD12 NTSR1 TCP11L1 TIPE1 UBE2B KIF21B SNX15 SDHAF4 ZNF721 DUOX1 FUT1 CLK3 MOCS2 EPDR1 SRXN1 PPP2CA GDA ACTBL2
TSPYL2 BMPR1B WDR25 SPC24 PRELID1 TPST2 STARD3NL CCAR2 AUNIP C11orf68 PDE8A MERTK TRIM15 NR4A2 SLC31A1 ABHD4 KLHL29 TRPM4 BSN FBXO41 VIM NQO2 SEMA7A LTAP1 ANTKMT

Low expression (99):
- AHR (aryl hydrocarbon receptor)
- TYSND1 (trypsin like peroxisomal matrix peptidase 1)
- ATF3 (activating transcription factor 3)
- SEMA3C (semaphorin 3C)
- BTBD3 (BTB domain containing 3)
- RNF185 (ring finger protein 185)
- RAB40C (RAB40C, member RAS oncogene family)
- KLK6 (kallikrein related peptidase 6)
- HMGCR (3-hydroxy-3-methylglutaryl-CoA reductase)
- TMEM135 (transmembrane protein 135)
- FN1 (fibronectin 1)
- CYP24A1 (cytochrome P450 family 24 subfamily A member 1)
- CUX2 (cut like homeobox 2)
- NAGPA (N-acetylglucosamine-1-phosphodiester alpha-N-acetylglucosaminidase)
- TP53 (tumor protein p53)
- SLC19A2 (solute carrier family 19 member 2)
- PRMT6 (protein arginine methyltransferase 6)
- ABHD13 (abhydrolase domain containing 13)
- PCMTD1 (protein-L-isoaspartate (D-aspartate) O-methyltransferase domain containing 1)
- SVIP (small VCP interacting protein)
- BCAM (basal cell adhesion molecule (Lutheran blood group))
- HSD11B2 (hydroxysteroid 11-beta dehydrogenase 2)
- AP1AR (adaptor related protein complex 1 associated regulatory protein)
- PHLPP1 (PH domain and leucine rich repeat protein phosphatase 1)
- CNTNAP3 (contactin associated protein family member 3)
- EPHA5 (EPH receptor A5)
- NDUFAF4 (NADH:ubiquinone oxidoreductase complex assembly factor 4)
- HROB (homologous recombination factor with OB-fold)
- OTX1 (orthodenticle homeobox 1)
- ELF3 (E74 like ETS transcription factor 3)
- TRIB1 (tribbles pseudokinase 1)
- SIAH1 (siah E3 ubiquitin protein ligase 1)
- TMEM177 (transmembrane protein 177)
- ATP9A (ATPase phospholipid transporting 9A)
- PLOD2 (procollagen-lysine,2-oxoglutarate 5-dioxygenase 2)
- VSIR (V-set immunoregulatory receptor)
- APOBEC3D (apolipoprotein B mRNA editing enzyme catalytic subunit 3D)
- FAM53C (family with sequence similarity 53 member C)
- SGSH (N-sulfoglucosamine sulfohydrolase)
- SNX21 (sorting nexin family member 21)
- PLIN2 (perilipin 2)
- APOBEC3B (apolipoprotein B mRNA editing enzyme catalytic subunit 3B)
- F3 (coagulation factor III, tissue factor)
- HBA1 (hemoglobin subunit alpha 1)
- SC5D (sterol-C5-desaturase)
- CCDC170 (coiled-coil domain containing 170)
- FGD6 (FYVE, RhoGEF and PH domain containing 6)
- GSE1 (Gse1 coiled-coil protein)
- AASS (aminoadipate-semialdehyde synthase)
- CARD19 (caspase recruitment domain family member 19)
- CPA4 (carboxypeptidase A4)
- CASP4 (caspase 4)
- CLTCL1 (clathrin heavy chain like 1)
- SLC38A2 (solute carrier family 38 member 2)
- LYSMD3 (LysM domain containing 3)
- INPP5J (inositol polyphosphate-5-phosphatase J)
- CYRIB (CYFIP related Rac1 interactor B)
- LYN (LYN proto-oncogene, Src family tyrosine kinase)
- USP53 (ubiquitin specific peptidase 53)
- CCDC71 (coiled-coil domain containing 71)
- STYK1 (STY kinase 1)
- ASTE1 (asteroid structure-specific endonuclease 1)
- FGFR4 (fibroblast growth factor receptor 4)
- LTN1 (listerin E3 ubiquitin protein ligase 1)
- FAR1 (fatty acyl-CoA reductase 1)
- TSPAN31 (tetraspanin 31)
- GLMP (glycosylated lysosomal membrane protein)
- STEAP3 (STEAP3 metalloreductase)
- ALG3 (ALG3 alpha-1,3- mannosyltransferase)
- ZNF584 (zinc finger protein 584)
- RABEP2 (rabaptin, RAB GTPase binding effector protein 2)
- SNAP91 (synaptosome associated protein 91)
- CD58 (CD58 molecule)
- NDUFS7 (NADH:ubiquinone oxidoreductase core subunit S7)
- DDX60 (DExD/H-box helicase 60)
- MITD1 (microtubule interacting and trafficking domain containing 1)
- CC2D2A (coiled-coil and C2 domain containing 2A)
- ELF1 (E74 like ETS transcription factor 1)
- TDRKH (tudor and KH domain containing)
- ZNF57 (zinc finger protein 57)
- PUS10 (pseudouridine synthase 10)
- KITLG (KIT ligand)
- MRPS14 (mitochondrial ribosomal protein S14)
- MT-ND1 (mitochondrially encoded NADH dehydrogenase 1)
- ZFP64 (ZFP64 zinc finger protein)
- NUDT14 (nudix hydrolase 14)
- MAST3 (microtubule associated serine/threonine kinase 3)
- ELF4 (E74 like ETS transcription factor 4)
- GORASP1 (golgi reassembly stacking protein 1)
- R3HDM4 (R3H domain containing 4)
- MPZL2 (myelin protein zero like 2)
- IFITM3 (interferon induced transmembrane protein 3)
- FUNDC2 (FUN14 domain containing 2)
- ARHGEF40 (Rho guanine nucleotide exchange factor 40)
- HPCAL4 (hippocalcin like 4)
- PSEN2 (presenilin 2)
- BLOC1S1 (biogenesis of lysosomal organelles complex 1 subunit 1)
- DCLRE1C (DNA cross-link repair 1C)
- FRY (FRY microtubule binding protein)
